# Zirconium(IV) Chloride-633 mg/kg in Corn Oil-Rat-Liver-3d

Organism: Rattus norvegicus
Source: Enrichr library DrugMatrix
Set type: genes differentially expressed in rat or human cells and tissues after a compound
Resource: https://ntp.niehs.nih.gov/drugmatrix/

Up-regulated or higher (271):
Abcb6, Acaa1b, Acaa2, Acad8, Acadl, Acadm, Acadvl, Acsl4, Acsm2, Actl6a, Ahcy, Akr1a1, Akr1d1, Akr7a3, Aldh3a2, Ammecr1l, Ankrd13c, Ap2m1, Apoa2, Atf3, Atg101, Atp1b1, Atp5mc2, Atp5mc3, Atp5pb,
Atp6ap2, Babam2, Bkgd, Bmal1, Bola1, Btg2, C18h18orf32, C1qbp, C5l1, Canx, Cavin3, Ccdc126, Cd302, Cdh17, Cdipt, Cept1, Ces1c, Chac1, Cisd1, Cisd3, Clk4, Clns1a, Cops4, Coq9, Cox14,
Cpn1, Creg1, Ctsf, Cul3, Cxcl1, Cyb5a, Cyp2c6, Cyp2e1, Ddc, Depp1, Derl1, Diaph1, Dlat, Dnajc15, Dnajc24, Dnpep, Dram2, Egfr, Ehhadh, Eif2s1, Eif2s3, Eif5, Emc10, Enc1, Ephx2,
Erlin1, Exosc4, Fahd2a, Fam98a, Fasn, Fbxo7, Fcgrt, Fcna, Fgf9, Fmo5, Fos, Ftcd, Furin, G0s2, Gadd45a, Gars1, Gc, Gk, Glyatl2, Grpel1, Gsta2, Gstm1, Gusb, H1f0, Haao,
Hacd2, Hadhb, Herpud1, Hikeshi, Hnrnpm, Hp, Hprt1, Hsd17b2, Hsd17b6, HSD3B, Hspa8, Hspb8, Hspe1, Ier2, Insig2, Itpa, Jagn1, Jtb, Jun, Kctd6, Kgd4, Ldha, Ldhal1, LOC364802, Macroh2a1,
Maob, Marchf6, Mat2b, Mcrip2, Me1, Mif, Mlycd, Mogs, Mrpl15, Mrpl16, Mrpl17, Mrpl28, Mrpl9, Mrps12, Mrps33, Mrps7, Msrb1, Mtx2, Ndufa5, Ndufaf8, Ndufb8, Nedd8, Nfe2l2, Notch2, Nqo1,
Nr1h4, Nsun2, Nudt7, Ola1, Orm1, Osbpl9, Ostf1, P4hb, Pemt, Pfdn1, Pgk1, Pgrmc1, Phb2, Pitpnb, Pmpca, Pmvk, Pnpt1, Pnrc1, Polr2g, Pop5, Ppa1, Ppp1cb, Prodh2, Prps1, Psma5,
Psma6, Psmb10, Psmb3, Psmb7, Psmc2, Psme1, Pxmp4, Pyroxd2, Qprt, Rab11a, Rab29, Rack1, Rbis, Rbp1, Rdh10, Rexo2, RGD1561181, RGD1564906, Rheb, Rnpep, Rpl10, Rpl12, Rpl23, Rpp14, Rps15,
Rps19, Rps6, RT1-Da, S100a4, Sar1b, Sc5d, Scarb1, Selenof, Selenow, Serp1, Serpina10, Serpind1, Shmt2, Slc22a1, Slc22a18, Slc22a7, Slc25a20, Slc25a25, Slc25a33, Slc38a2, Smcp, Snrnp27, Spp2, Srsf11, St3gal6,
Stt3b, Sult1e1, Tagln2, Tbca, Tbce, Tcp1, Tfrc, Timcc, Timm13, Timm21, Timm8a1, Tmed10, Tmed7, Tmed9, Tmem147, Tmem14c, Tmem223, Tmem254, Tmem256, Tmem50a, Tmem97, Tmpo, Tprg1l, Tspan12, Ttc19,
Txn1, Txndc15, Txnip, Tyrobp, Uba2, Ube2b, Ugdh, Ugt2b15, Unc50, Uqcc2, Urah, Urod, Use1, Uso1, Usp3, Vdac2, Xpo7, Yipf1, Yrdc, Zdhhc16, Zfp260

Down-regulated or lower (329):
Aadat, Abca8a, Abcc2, Abcc6, Abhd14b, Abi1, Acly, Acox2, Acsl1, Acss2, Acta2, Adh1c, Adhfe1, Adi1, Adora3, Agpat2, Agt, Akr1c14, Alb, Aldh6a1, Amacr, Ang, Apoa1, Apoa5, Apoe,
Arf4, Arf5, Arhgef19, Asgr1, Asgr2, Asic3, Tat, Atp5f1a, Atp5f1c, Atp5f1d, Atp5mc1, Atp5mf, Atp5po, Avpr1a, Azgp1, Baat, Bach1, Bcap31, Bckdhb, Bmp1, Bsg, Btf3, C1qb, C1s, C2,
C3, C4bpb, C9, Ca3, Carhsp1, Cbs, Ccdc80, Ccl6, Ccs, Cd74, Cdc42, Cdh1, Cdip1, Cdo1, Cebpa, CES5, Cfi, Chtopl1, Cideb, Cldn3, Cltc, Clu, Comt, Copb2, Copz1,
Cox7b, Cp, Cpb2, Crot, Csrp1, Ctdsp1, Cth, Ctsc, Cxcl12, Cycs, Cyp1a2, Cyp2a2, Cyp2c11, Cyp2c22, Cyp3a18, Cyp3a23-3a1, Cyp4f6, Cyp51, Dcxr, Ddx27, Dgat2, Dhtkd1, Dio1, Dmgdh, Dpys,
Dstn, Ebpl, Ece1, Echs1, Eci3, Eef1b2, Eef2, Ei24, Emc3, Enpp3, Esd, Etfb, Ethe1, F10, Fabp1, Fads1, Fads2, Fah, Fam120a, Fbp1, Fbxo9, Fetub, Fgb, Fmo1, Fmo3,
G6pc1, Gabarap, Gcgr, Gckr, Gdi2, Ghdc, Gjb1, Glod5, Gls2, Glul, Gne, Gnmt, Gnpnat1, Grhpr, Gsta3, Hal, Hhex, Hibadh, Hmga2, Hmgcs1, Hnrnpf, Hoga1, Hrg, Hsbp1, Hsd17b12,
Hspa5, Ibsp, Icam1, Igfbp3, Itih3, Itih4, Ivd, Jpt2, Katnbl1, Kcna2, Kdelr2, Klkb1, Kmo, Kynu, Lamp2, Lamtor2, Lcat, Lipc, Litaf, Lman1, LOC120101643, LOC120102456, LOC685548, Lyplal1, Manf,
Masp2, Mat1a, Mbl1, Mgat3, Mgat4b, Mgst1, Mpc1, Mrpl27, Mrpl30, Mrpl41, Mrps5, Mst1, Mtarc2, Mxd4, Myh9, Ndfip1, Ndufa3, Ndufb10, Ndufb5, Ndufb7, Ndufs2, Ndufv2, Nfib, Ninj1, Nipsnap1,
Nipsnap3a, Nit1, Nlgn2, Nme1, Nme2, Nr1h3, Nrep, Nsdhl, Nudt4, Oaf, Os9, Otc, Pabir1, Pacc1, Pah, Park7, Pcbp1, Pck1, Pdia3, Pecr, Perp, Pgam1, Pgap6, Pgrmc2, Pigr,
Pkdcc, Pklr, Plaat3, Plg, Pon1, Pon2, Popdc2, Ppdpf, Ppp1r3c, Prdx4, Proc, Prodh1, Prph, Psme2, Pttg1ip, Pxmp2, Rab5if, Rad23b, Raly, Rarres2, Rbm39, Reep6, RGD1565889, Rida, Rnase4,
Rnaset2, Rnf130, Rpl29, Rpl39, Rpl6, Rps11, Rps17, Rps20, Rps3a, Rps8, Rpsa, Rrbp1, Rrp7a, Scp2, Sdc2, Sdf4, Sdhb, Secisbp2l, Selenop, Serpina3c, Serpina3m, Serping1, Sert1, Sigmar1, Slc10a1,
Slc27a2, Slc2a2, Slc37a4, Slc40a1, Slpi, Smad5, Smim14, Snw1, Sod1, Son, Sparc, Srd5a1, Ssr3, Ssx2ip, Stac3, Stard10, Stard7, Stmn1, Sult1a1, SULT1C1, Sult2a1, Swi5, Sypl1, Tacr1, Tgm2,
Tln2, Tm4sf4, Tmbim6, Tmed2, Tmem150a, Tmem176a, Tmem183a, Tmem205, Tpcn1, Tpsb2, Tpt1, Trim28, Tsc22d1, Tsku, Tspan31, Tst, Tubb4b, Ugp2, Unc5a, Upb1, Uqcrc2, Uqcrh, Vegfa, Vkorc1, Vmp1,
Vps51, Vtn, Wbp1l, Zfp36l1
